Organism: Homo sapiens
Source: Harmonizome dataset Tahoe Therapeutics Tahoe 100M Perturbation Atlas
Set type: drug perturbation
Association: gene-drug perturbation associations by differential expression of gene following drug perturbation
Measurement: gene expression by RNA-seq

Increased expression (100):
- RPS6 (ribosomal protein S6)
- SEMA3B (semaphorin 3B)
- HSP90B1 (heat shock protein 90 beta family member 1)
- HSPA9 (heat shock protein family A (Hsp70) member 9)
- HSP90AA1 (heat shock protein 90 alpha family class A member 1)
- AKAP12 (A-kinase anchoring protein 12)
- SRRM2 (serine/arginine repetitive matrix 2)
- PTMA (prothymosin alpha)
- DNAJC5 (DnaJ heat shock protein family (Hsp40) member C5)
- PCBP2 (poly(rC) binding protein 2)
- KTN1 (kinectin 1)
- HLA-A (major histocompatibility complex, class I, A)
- NDRG1 (N-myc downstream regulated 1)
- HSP90AB1 (heat shock protein 90 alpha family class B member 1)
- SET (SET nuclear proto-oncogene)
- VEGFA (vascular endothelial growth factor A)
- GBE1 (1,4-alpha-glucan branching enzyme 1)
- P4HA1 (prolyl 4-hydroxylase subunit alpha 1)
- HDGF (heparin binding growth factor)
- EEF2 (eukaryotic translation elongation factor 2)
- EIF5 (eukaryotic translation initiation factor 5)
- HNRNPA1 (heterogeneous nuclear ribonucleoprotein A1)
- RPL3 (ribosomal protein L3)
- TPM3 (tropomyosin 3)
- CADPS (calcium dependent secretion activator)
- CCNL1 (cyclin L1)
- RCOR1 (REST corepressor 1)
- ADM (adrenomedullin)
- CALR (calreticulin)
- STC2 (stanniocalcin 2)
- VASP (vasodilator stimulated phosphoprotein)
- PNN (pinin, desmosome associated protein)
- ANP32B (acidic nuclear phosphoprotein 32 family member B)
- RPL21 (ribosomal protein L21)
- IGFBP3 (insulin like growth factor binding protein 3)
- EIF2S2 (eukaryotic translation initiation factor 2 subunit beta)
- HYOU1 (hypoxia up-regulated 1)
- CSNK1A1 (casein kinase 1 alpha 1)
- RPS12 (ribosomal protein S12)
- ASPH (aspartate beta-hydroxylase)
- TMF1 (TATA element modulatory factor 1)
- RAB6A (RAB6A, member RAS oncogene family)
- DYNLL2 (dynein light chain LC8-type 2)
- VIM (vimentin)
- P4HB (prolyl 4-hydroxylase subunit beta)
- SSRP1 (structure specific recognition protein 1)
- MXD1 (MAX dimerization protein 1)
- PCDH1 (protocadherin 1)
- SERPINE2 (serpin family E member 2)
- TOP2A (DNA topoisomerase II alpha)
- SLCO4A1 (solute carrier organic anion transporter family member 4A1)
- PPFIBP1 (PPFIB scaffold protein 1)
- HBEGF (heparin binding EGF like growth factor)
- NPM1 (nucleophosmin 1)
- RBM3 (RNA binding motif protein 3)
- SFPQ (splicing factor proline and glutamine rich)
- SERPINE1 (serpin family E member 1)
- FLNA (filamin A)
- YY1 (YY1 transcription factor)
- SMC1A (structural maintenance of chromosomes 1A)
- PDIA3 (protein disulfide isomerase family A member 3)
- ATF4 (activating transcription factor 4)
- SMG1 (SMG1 nonsense mediated mRNA decay associated PI3K related kinase)
- RPS3A (ribosomal protein S3A)
- PPP1R15A (protein phosphatase 1 regulatory subunit 15A)
- HUWE1 (HECT, UBA and WWE domain containing E3 ubiquitin protein ligase 1)
- FOSB (FosB proto-oncogene, AP-1 transcription factor subunit)
- DDX24 (DEAD-box helicase 24)
- PPARG (peroxisome proliferator activated receptor gamma)
- ESRP1 (epithelial splicing regulatory protein 1)
- NFE2L1 (NFE2 like bZIP transcription factor 1)
- JMY (junction mediating and regulatory protein, p53 cofactor)
- APLP2 (amyloid beta precursor like protein 2)
- UNC13A (unc-13 homolog A)
- RPL9 (ribosomal protein L9)
- CDK2AP2 (cyclin dependent kinase 2 associated protein 2)
- DDIT4 (DNA damage inducible transcript 4)
- NAP1L1 (nucleosome assembly protein 1 like 1)
- CDK19 (cyclin dependent kinase 19)
- XPOT (exportin for tRNA)
- HNRNPDL (heterogeneous nuclear ribonucleoprotein D like)
- DSTN (destrin, actin depolymerizing factor)
- MSN (moesin)
- WARS1 (tryptophanyl-tRNA synthetase 1)
- SREK1 (splicing regulatory glutamic acid and lysine rich protein 1)
- GPC6 (glypican 6)
- CHMP4B (charged multivesicular body protein 4B)
- MYH9 (myosin heavy chain 9)
- PAPOLA (poly(A) polymerase alpha)
- TNIK (TRAF2 and NCK interacting kinase)
- ENO2 (enolase 2)
- TAF15 (TATA-box binding protein associated factor 15)
- PRRC2C (proline rich coiled-coil 2C)
- NCKIPSD (NCK interacting protein with SH3 domain)
- ENO1 (enolase 1)
- LHFPL2 (LHFPL tetraspan subfamily member 2)
- MYH14 (myosin heavy chain 14)
- ZHX2 (zinc fingers and homeoboxes 2)
- PDAP1 (PDGFA associated protein 1)
- BCL9L (BCL9 like)

Decreased expression (100):
DCBLD2, ACTN4, ANXA2, YWHAZ, STT3B, KRT8, EZR, GPRC5A, H1-0, HSPA5, BCL2L1, RAD21, MACC1, NCEH1, ARFGEF2, PTPRN2, MYOF, RHEB, FTL, TMSB10, SDC4, RPS21, IMMP2L, EPS8, PRELID2,
MGAT5, FAM3C, OSBPL3, B4GALT5, NFAT5, VCL, GNAS, SERINC5, CTNND1, SNX9, JMJD1C, GAPDH, IER3, LOC112694756, RBM39, IRF2BP2, RPLP1, CCND1, AHNAK, PUM2, STAT1, ARL6IP1, TOP1, FRMD5, PMEPA1,
ITGB1, NIPBL, MATR3, UBE2H, NEK7, YWHAB, NF1, CTNNB1, KRT18, VMP1, RPL35A, NEDD4L, MARCHF6, IGF2BP2, SQSTM1, AFDN, TAX1BP1, NDFIP1, ROCK2, STK4, EIF3H, ZNF217, TPT1, TNFRSF21, PCSK5,
KDM3A, APP, SCD, MAPK8, LPP, RAB1A, WWC1, LDHA, OGA, CDC42BPA, TSC22D2, DDX5, PPP6R3, OSBPL10, PLAUR, KDM7A, TGFBR2, ASAP1, PRRC2B, TMEM123, CSE1L, NEBL, EPCAM, IPO7, PLSCR1

Set: Docetaxel (Trihydrate)_SW1417
Docetaxel (Trihydrate) perturbation in SW1417 cell line (Tahoe Therapeutics)
